Organism: Mus musculus
Source: Enrichr library RNAseq Automatic GEO Signatures Mouse
Set type: genes differentially expressed between conditions of a GEO RNA-seq study

Up-regulated or higher (250):
Ebf3, Scin, Nell1, C2, Kcnb1, Fbln7, Satb2, Brinp2, Tpbgl, Tenm1, Flvcr2, Dcaf12l1, Ltbr, Creb3l1, Tril, Kcnd3, Hook1, Slc19a1, Pcolce, Samd4, Myo1b, Htr1b, C1qtnf9, Acvrl1, Stxbp1,
Prkce, Tmem45a, Unc80, Pcsk5, Notch3, St6gal2, Grid2, Vim, Fxyd6, Rab19, Il6st, Kcna6, B3galt5, Pcdhgc3, Col5a3, Fxyd7, Bmper, Arhgef28, Fhod3, Cxxc5, Jcad, Pdgfrl, Micu1, Trim47, Dixdc1,
Ankrd34a, Trim2, Fabp7, Cyfip2, Elfn1, Rassf4, St6galnac4, Fam43a, Otud7b, Rgs5, Inpp4b, Pgm2, Epha3, Slitrk6, Plxdc2, Rps6ka3, Galk1, Edil3, Slc9a7, Fam149a, Npc1, Csdc2, Spsb4, Hoxb1, Sdc3,
Art3, Nsg2, Sh2d3c, Sp9, Abi3bp, Wipi1, Slc2a12, Col23a1, Lrrc15, Zfpm2, Abcg1, Fkbp5, Dlc1, Nav1, Galnt13, Shisa2, Mrc2, Zdhhc14, Samd9l, Ptprm, Stard8, Slitrk4, Zcchc24, Usp2, GM42688,
Nlrc3, Galnt5, Kctd12b, Tlr4, Slfn5, Rftn1, Septin3, Tlnrd1, Gpr153, Tmem130, Piezo1, Agtr1a, Naaladl2, Cadps2, Grem2, Chsy3, Ptprj, Slc29a1, Shisa3, Gucy1a1, Pcdh11x, Crtap, Nr3c1, Ifitm3, C1s2,
Magea9, Slit3, Trpc6, Slc2a13, Bmx, Pck2, Nrp1, Nptxr, Cntn4, Pald1, Sntb1, 6430548M08Rik, Tmx4, Gpc6, Nherf2, Lox, Wnt11, Rapgef6, Adamtsl3, Ackr2, Herpud1, Trpc1, Afap1l1, Serpinf1, Abcg2,
Sh3bgrl, Tram2, Hip1, Cd34, Crmp1, Foxd2, Cacna2d1, Fgf14, Slc16a14, Angpt4, Abcc4, Adamts2, Rab37, Lhfpl2, Lpar4, Ednrb, Ermn, Cdh11, Rtp4, Mab21l1, Tmem132b, Carhsp1, Gabra3, Zbtb20, Zbtb7c,
Inpp5a, Arhgef7, Nebl, Dap, Tmem204, Ostf1, Six1, Fkbp10, Fndc3c1, Gdf7, Aldh9a1, Sec23a, Tnfaip2, Mrip-ps, Pdgfra, Bgn, Foxo3, Nrcam, Emilin2, Smad6, Ifitm1, Chadl, Kirrel1, Aebp1, Enpp1,
Mef2c, Scn1b, 2510009E07Rik, Sardh, F930015N05Rik, Nfic, Eml4, Rab3b, Ppp2r5a, Nav3, Stk32a, Cmtm4, Luzp2, Nqo1, Cngb1, Heg1, Pde8a, Plcb1, Ttc28, Sash1, Synm, Myd88, Ptprb, Trf, Gata2,
Dusp3, Foxd1, Ssh2, Siglec1, Efr3b, P3h3, Adamts1, Bend4, Ptger2, Vav2, P3h2, Lin7a, Lmcd1, Erap1, Tcf7, Snx33, Adamts12, Nfe2l3, Meox1, Podxl, Dock11, Elf4, Gnai1, Ism2, Slc12a7

Down-regulated or lower (250):
4933427G23Rik A930002H24Rik Abracl Acot7 Acsf3 Actb Adcy2 Adprs Agfg2 Agr2 AI661453 AIM1 Aktip Alkbh6 Angel1 Angptl7 Aopep Ap1m2 Apobec3 Araf Arhgef5 Arl13b Atp5mk Atp6v0a4 AU040320
Baz1a BC017643 BC037034 Bcl11a Bean1 C9orf72 Cadm1 Calb1 Camk2b Card14 Ccdc25 Ccnt2 Cd24a Cdc42se1 Cdkl2 Cebpzos Cfap184 Chst3 Cib1 Cited4 Ckmt1 Clk4 Clstn2 Clu Clxn
Cnbd2 Cnksr1 Col9a3 Cops9 Coq6 Coro2a Cox17 Ctu2 Cyp2w1 Cyth2 D730001G18RIK Daglb Ddost Dgat2 Dgkq Dis3l Dnajc21 Dnajc24 Dnajc7 Dst Dus1l Dusp5 Dync2i1 Dzip1l Edar
Epb41l4a Esyt2 Evpl Fam221a Fgd2 Fhl2 Foxred1 Fry Fxyd3 Fxyd4 Gadd45g Gja3 Gli1 Gm10177 Gm14494 Gm16042 Gm20518 GM26602 Gm37108 GM42641 Gm6158 Gm6723 Gm7162 Gpat3 Gpc2
Gpha2 Grhl2 Hdac5 Hdhd5 Higd2a Hmgcll1 Ildr1 Immp1l Immp2l Inpp5j Itgb4 Itm2c Kcnc4 Kcnh3 Kif7 Klhl36 Klk10 Klk8 Krt14 Krt17 Krt80 Lipg Llph Loxl2 Lsr
Manf Med11 Micos13 Mlx Mrpl12 Mtln Mtmr7 Myef2 Myl6 Myo19 N4bp2l2 Nat8l Ndfip2 Nedd4l Nrxn3 Ntan1 Ntf5 Nucb2 Or1ab2 Ormdl2 Otof Ovol2 Paip1 Pawr Pdcd10
Pet100 Pex14 Pgam2 Phkg2 Phldb1 Pias4 Plod2 Pop4 Ppp1r3b Ppp6r2 Psmg3 Ptpn6 Ptprn2 Pycard Pyy Qpct Rab24 Rac3 Rai14 Rbis Rdh14 Repin1 Rexo2 Rgs14 Rint1
Romo1 Rpf2 Rpl37rt Rpl41 Rps27a-ps3 Rsl1 S100a14 Sack1d Sap30 Sbk1 Serpina1e Sgms1 Shkbp1 Sirt7 Slc25a38 Slc45a4 Slc4a9 Smarcd2 Smtnl2 Snrnp27 Speer1f Speer1g Speer1j Speer1k Spns2
Sptssb Srf Srp19 Srpx Ssbp1 Ssr2 St14 Stac3 Stmn2 Strip1 Sult5a1 Swt1 Synpo Tada2a Tbc1d14 Tbc1d16 Tcn2 Thumpd3 Tlr5 Tmem11 Tmem125 Tmem150a Tmem160 Tmem256 Tmem35a
Trim68 Trnau1ap Tspear Ttc5 Tubb3 Ubap1 Ube2v2 Uchl1 Uchl3 Uck2 Ulk3 Upf1 Uqcr10 Urah Vipr2 Vma12 Wdr55 Wrap73 Wwc1 Xtbd1 Yipf2 Zbtb17 Zfp410 Zfp429 Zfyve27

Set: Nfic-Hedgehog Cascade Tooth Root GSE69054 1
Study: GSE69054
